Gene list: MGS1187 Murine age11to12mo quad calpain3 KO C3KO v WT GSE33931
Species: Mus musculus
Database: Enrichr library SysMyo Muscle Gene Sets
Study: GSE33931
Set type: genes differentially expressed in disease samples or models against controls
Resource: http://sys-myo.rhcloud.com/

Up-regulated or higher (46):
Adamtsl1, Adh1, Alad, Alpk3, Ankrd33b, Bltp3b, Cbfb, Cfap68, Cmbl, Duoxa1, Eeig2, Eid1, Exd1, Fibin, Foxo1, Gja4, Htra3, Hyi, Il33, Il34, Kazald1, Lmod2, Lrmda, Mapkbp1, Mss51,
Mylk4, Nmb, Noct, Nudt18, Pcsk6, Pkp4, Pla2g4e, Pla2g5, Prrg3, Cap1, Serinc4, Snhg18, Tecpr2, Thrap3, Tinag, Tmem62, Tmem69, Tmem87a, Toe1, Tpx2, Zfp691
